Identified Lncrnas Diabetes Patients GSE130279 1
Mus musculus, Enrichr library RNAseq Automatic GEO Signatures Mouse

Study: GSE130279
Set type: genes differentially expressed between conditions of a GEO RNA-seq study

Up-regulated or higher (250):
A330017A19Rik, AB124611, Abtb1, Acap1, Actc1, Adora2a, Adprs, Anp32a, Anxa11, Arfgap2, Arhgap30, Arpc4, Atp5mc2, Atp6v0b, Atp6v1b2, Atp7a, B9d2, Bbc3, BC017643, Bcl9, Bloc1s1, Bmx, C1rl, Cacna1d, Cadm4,
Ccdc9, Ccm2, Ccng2, Ccs, Cd2bp2, Cd37, Cd79a, Cd82, Cfap126, Cfl1, Chpf2, Cirsr, Clp1, Clpp, Cltb, Cnn2, Col18a1, Col9a2, Cox6b1, Cox8a, Csf2rb2, Cyb561d1, Cyba, Cyp4f16, Cyth2,
Def6, Def8, Dgat2, Dhtkd1, Dnttip1, Dtx4, Dus2, Dusp23, Egln2, Elob, Epha1, Ephb1, Esrra, F5, Fbrs, Fbxl12, Ffar2, Fkbp2, Flcn, Foxo4, Fpr2, Frat2, Gm10039, Gm10052, Gm10231,
Gm12904, Gm13771, Gm14050, Gm14108, Gm14270, Gm15190, Gm16199, Gm16372, Gm16581, Gm20662, Gm2098, Gm21988, Gm27225, Gm2734, Gm28539, Gm28911, Gm3687, Gm4617, Gm5210, Gm5644, Gm5761, Gm6088, Gm6158, Gm6180, Gm6740,
Gm6755, Gm7162, Gm7536, Gm7902, Gm7936, Gm8250, Gmfg-ps, Gnb1, Gpsm3, Grin3a, Gsn, H2-Q5, H2-T23, H2-T7, H2az1, H4c12, Hars2, Haus4, Hcar2, Hdac7, Hnrnpa0, Hsdl2, Hspa2, Ifi204, Ifit2,
Ifitm1, Il17ra, Ints5, Itgb2, Bri3, Kcns1, Khnyn, Kremen1, Krtcap2, Kxd1, Lamtor4, Lfng, Limd2, Lrch4, Lrp10, Lrrn2, Lrwd1, Lta, Lysmd2, Map2k7, Map3k11, Med22, Mgmt, Mlf2, Mpzl3,
Msrb1, Mtch1, Mtmr14, Mvp, Ncf2-rs, Nedd9, Nek9, Nfkbil1, Nop10, Nuak2, Oaz2, Ogfr, Pcif1, Pdap1, Pdlim7, Pfdn6, Pgm1, Phf23, Pim2, Pink1, Plekho2, Pold4, Polr2j, Ppp1ca, Ppp1r11,
Ppp1r14b, Ppp1r18, Ppp1r3b, Prcp, Prdx5, Psenen-ps, Ptp4a3, Pygm, Rab24, Rab43, Rac1, Rac2, Rassf2, Raver1, Rcbtb2, Rffl, Rgs14, Ripor1, Rnasek, Rnf144b, Rnf185, RP24-345M16.5, Rpl36-ps2, Rplp1, Rps11-ps4,
Rrm2b, Rxrb, S100a4, S100a6, Sap18, Scaf1, Scarf1, Scyl1, Sh3bp2, Sh3bp5l, Siglecf, Sigmar1, Sirt7, Slc12a9, Slc15a3, Slc48a1, Snx11, Spns2, Srxn1, St3gal2, St3gal6, St8sia4, Stard3, Stk40, Surf1,
Tfeb, Tlcd4, Tlr2, Tmed1, Tmem115, Tmem208, Tmem222, Tmsb10, Tnf, Tnfaip8l2, Tpd52l2, Trmo, Tsc22d4, Ube2m, Ubl5, Ubxn2b, Ulk1, Vasp, Vmn1r63, Wdfy4, Zbed6, Zbtb3, Zfp106, Zfp513, Zfp746

Down-regulated or lower (250):
1700025G04Rik, 1700066M21Rik, 2700049A03Rik, 3000002C10Rik, 4921524J17Rik, Ap5m1, Arap2, Arhgap10, Arhgap21, Arl4c, Arl5a, Arpp19, Atl1, Bbs9, BC085271, Bcap29, Bdp1, Bmi1, Bmp1, Brd7, Btaf1, Btg3, Bzw1, Calu, Capn8, Cast,
Ccar1, Ccdc91, Ccp110, Cd164, Cdc27, Cdkn1a, Cggbp1, Chd9, Chrnb3, Ckap2, Cldnd1, Clint1, Cmah, Cmpk1, Col1a1, Col1a2, Col3a1, Cops2, Cpap, Dek, Dlg1, Dnajb14, Dnajb9, Dnajc1, Dnajc21,
Dthd1, Dusp2, Dusp5, Dync2h1, Eea1, Eif1ad15, Eif2ak1, Eif3j2, Epb41l3, Fancl, Fgd2, Frmd3, Fubp1, Fzd4, Gcc2, Gm11251, Gm11488, Gm12183, Gm12966, Gm13217, Gm13231, Gm13566, Gm14314, Gm14639, Gm14833,
Gm15361, Gm15470, Gm15500, Gm15719, Gm17909, Gm18913, Gm2058, Gm28669, Gm29610, Gm37981, Gm43578, Gm5270, Gm5841, Gm5855, Gm5946, Gm6900, Gm7334, Gm7988, Gm8116, Gm8176, Gm8318, Gm8837, Gm9531, Golim4, Gzf1,
H2bc18, Haus3, Hmgb1, Hmgn2-ps, Hnrnpa1l2-ps, Hnrnpa3, Hpgd, Hsp90ab1, Hspa9-ps1, Igfbp3, Invs, Iqgap2, Itgb7, Jakmip2, Jmy, Jun, Jund, Kif21a, Kif3a, Kif5a, Kifc2, Kitl, Klf10, Klf2, Klf4,
Kpna3, Krt8, Ktn1, Lamtor3, Larp1b, Lcorl, Lgals8, Lrrcc1, Ltb4r2, Luc7l, Madd, Maf, Map3k4, Map4k5, Map9, Matr3-ps2, Mbnl1, Mbnl2, Mfsd6, Mrps9, mt-Nd4, mt-Nd5, Mtcp1, Mtg1, Mybl1,
Nckap1, Ncoa7, Noa1, Nr2c1, Nr4a2, Nr4a3, Nutf2, Nxpe3, Odf2l, Pcnp, Pde12, Pdzd4, Pgk1, Phactr4, Phldb2, Piga, Pik3r1, Plekha5, Pnn, Ppp1r2, Ppp2r5e, Prpf38a, Prpf39, Prpf4b, Ptp4a2,
Ptpn4, Rap1gds1, Rap2a, Rb1, Rcan2, Rdx, Rest, Rassf4, Riok3, Rnf139, Rnf19a, Rnf7, Rnps1, Rora, RP23-129K15.1, RP24-306C18.10, Rpl30-ps2, Rpl4, Rps3a1, Runx3, Samd3, Satb2, Septin2, Septin8, Sfpq,
Sidt1, Smad7, Smap1, Smc4, Sms-ps, Snap25, Socs4, Sos1, Spats2l, Spin4, Srsf10, Srsf2, Srsf3, Srsf6, Stim2, Stk39, Strap, Sytl2, Tal1, Tc2n, Tcea1-ps1, Tcf12, Tent5c, Tespa1, Tgfbr3,
Thumpd1, Tiparp, Tmed2, Tra2b, Ttc14, Tuba1b, Twf1, Txndc11, Ube2f, Ubl3, Ubp1, Ubqln4, Ubxn4, Usp28, Usp36, Uspl1, Xbp1, Zbtb1, Zbtb10, Zbtb38, Zfp207, Zfp326, Zfp458, Zmynd11
